# ZDBF2

Organism: Homo sapiens
Source: Harmonizome dataset CM4AI KOLF21J CRISPRi Gene Perturbation Atlas
Set type: gene perturbation
Association: gene-gene perturbation associations by differential expression of gene A following perturbation of gene B
Measurement: gene expression by RNA-seq

zinc finger, DBF-type containing 2.  (NCBI Entrez Gene Database, 57683)

Increased expression (209):
PIGZ, OR2B6, SPDYE4, ZBTB42, APLN, TMEM191B, CSTL1, PAX7, SIGLEC7, PCDHB8, SCGB3A1, CABP4, TSSK4, HLX, OR11H4, SLC5A9, CHRND, IZUMO3, IGFL3, ASPDH, GFI1, RFPL3, STEAP4, SLC10A6, CLCF1,
DDX53, LEP, ERAP2, DHRS9, NRSN1, NMUR2, NMUR1, CHRNB2, ADGB, GNAT3, GMNC, C1GALT1C1L, HBB, TMCO5A, SLC1A1, SP6, RHOJ, HNF4A, LOC124906892, SLC7A13, GIPC3, ZNF726, ROPN1B, MGAT4D, PDF,
OR6F1, SLC2A7, PHF24, ASDURF, DNAI7, ZC3H11C, THSD8, AGA-DT, SMIM31, ELOA2, DIPK1C, KASH5, CALHM5, WDR64, PAPOLB, IL6, CYP3A4, NR1I3, OLAH, CLEC3A, IRF5, RHOXF2, FAM3D, IL5, PRRT4,
PRR18, SAG, ASB5, SPATA22, TMEM119, PNPLA1, PGA5, C7, MTMR11, ZNF99, COX7B2, ERICH3, KRT3, ITGA10, OCM, APOB, GDPD4, STMND1, ACKR1, SIGLEC11, NUTM2B, ADGRF5, USP17L7, ROM1, SIGLEC16,
GPR62, SOSTDC1, ERICH6, ZNF541, CSTA, P2RY13, MUC17, CGB7, CYS1, SLC6A13, CYP4F22, ANKS4B, CFAP47, PRPH, FAM177B, KLF2, NOX3, FSHR, TNR, HCRT, SAMD9, IDI2, R3HDML, ADCY4, TEX35,
KCNS1, TGM7, GREM1, PF4V1, UPB1, AKNAD1, IL17B, ICAM4, NRGN, ABCD2, CHST5, GHRH, DDI1, CISH, CTRB1, TCAP, LGALS12, TUBAL3, TSPAN19, CD8A, SERPINB3, SYTL4, KCNA7, GCM2, PEBP4,
CDKN1A, KLHDC4, CTIF, LOC107985101, KLHL26, SETD9, RGS20, SYP, ANAPC10, KIF20A, GYG2, DAAM2, C1QTNF12, TNS1-AS1, DPF3, ADRA1D, ZRANB1, EFHD1, DPYSL4, HMGCR, CDH20, CHPF, CENPI, DCTPP1, NMNAT1,
ACP7, STXBP3, DCAKD, SMIM15, STK17B, ODAPH, E2F5, CNTRL, PTGER2, HLA-DMA, AMIGO1, AGAP3, ATF5, SYTL5, RUFY4, ZNF518A, CLCNKB, PARPBP, DNAAF5, ASIP, CHST1, C17orf75, USP40, PALB2, FUT4,
CEP85L, ABCF1, GAN, SUCO, SDF2, NIPA2, UBAP2L, SIVA1, ATP1A1

Decreased expression (88):
- C9orf72 (C9orf72-SMCR8 complex subunit)
- MICALL2 (MICAL like 2)
- MYL5 (myosin light chain 5)
- GALR1 (galanin receptor 1)
- PGGHG (protein-glucosylgalactosylhydroxylysine glucosidase)
- ZMYND12 (zinc finger MYND-type containing 12)
- OR2A14 (olfactory receptor family 2 subfamily A member 14)
- DYDC1 (DPY30 domain containing 1)
- NIPSNAP3B (nipsnap homolog 3B)
- ADIRF (adipogenesis regulatory factor)
- GATA3 (GATA binding protein 3)
- PXT1 (peroxisomal testis enriched protein 1)
- PDE6A (phosphodiesterase 6A)
- RP1 (RP1 axonemal microtubule associated)
- ASCL5 (achaete-scute family bHLH transcription factor 5)
- S100A2 (S100 calcium binding protein A2)
- HSD3B7 (hydroxy-delta-5-steroid dehydrogenase, 3 beta- and steroid delta-isomerase 7)
- C11orf86 (chromosome 11 open reading frame 86)
- LYG2 (lysozyme g2)
- TTC22 (tetratricopeptide repeat domain 22)
- SCNN1D (sodium channel epithelial 1 subunit delta)
- SPRR2F (small proline rich protein 2F)
- SLC31A2 (solute carrier family 31 member 2)
- HSD11B1 (hydroxysteroid 11-beta dehydrogenase 1)
- HUS1B (HUS1 checkpoint clamp component B)
- GDF9 (growth differentiation factor 9)
- INSYN1 (inhibitory synaptic factor 1)
- HPX (hemopexin)
- BARX1 (BARX homeobox 1)
- H3-7 (H3.7 histone (putative))
- HAPLN1 (hyaluronan and proteoglycan link protein 1)
- SMCO2 (single-pass membrane protein with coiled-coil domains 2)
- ZNF417 (zinc finger protein 417)
- RALA (RAS like proto-oncogene A)
- MASTL (microtubule associated serine/threonine kinase like)
- UBE2A (ubiquitin conjugating enzyme E2 A)
- FRZB (frizzled related protein)
- ASGR1 (asialoglycoprotein receptor 1)
- ZNF468 (zinc finger protein 468)
- ZNF747 (zinc finger protein 747)
- CDKL4 (cyclin dependent kinase like 4)
- CCDC85A (coiled-coil domain containing 85A)
- SLC5A4 (solute carrier family 5 member 4)
- PVR (PVR cell adhesion molecule)
- JKAMP (JNK1/MAPK8 associated membrane protein)
- S100A10 (S100 calcium binding protein A10)
- C14orf119 (chromosome 14 open reading frame 119)
- HNRNPA1L2 (heterogeneous nuclear ribonucleoprotein A1 like 2)
- ACTR1A (actin related protein 1A)
- ARRB2 (arrestin beta 2)
- MYH3 (myosin heavy chain 3)
- KCNK5 (potassium two pore domain channel subfamily K member 5)
- MYL6B (myosin light chain 6B)
- C11orf98 (chromosome 11 open reading frame 98)
- DYNC2I1 (dynein 2 intermediate chain 1)
- CTSC (cathepsin C)
- ATP8B3 (ATPase phospholipid transporting 8B3)
- ADRA2C (adrenoceptor alpha 2C)
- AKR1D1 (aldo-keto reductase family 1 member D1)
- SAXO5 (stabilizer of axonemal microtubules 5)
- PCDHB14 (protocadherin beta 14)
- CA4 (carbonic anhydrase 4)
- APBB3 (amyloid beta precursor protein binding family B member 3)
- KLHDC8A (kelch domain containing 8A)
- C5orf47 (chromosome 5 open reading frame 47)
- SAPCD1 (suppressor APC domain containing 1)
- TYMP (thymidine phosphorylase)
- RAD21 (RAD21 cohesin complex component)
- DTNB (dystrobrevin beta)
- NUBPL (NUBP iron-sulfur cluster assembly factor, mitochondrial)
- PTAR1 (protein prenyltransferase alpha subunit repeat containing 1)
- LIMK1 (LIM domain kinase 1)
- CLIP2 (CAP-Gly domain containing linker protein 2)
- STAU2 (staufen double-stranded RNA binding protein 2)
- NCAPD3 (non-SMC condensin II complex subunit D3)
- TEX9 (testis expressed 9)
- MEX3A (mex-3 RNA binding family member A)
- CNTN2 (contactin 2)
- FSCN3 (fascin actin-bundling protein 3)
- TRIM38 (tripartite motif containing 38)
- PAN3 (poly(A) specific ribonuclease subunit PAN3)
- TDP1 (tyrosyl-DNA phosphodiesterase 1)
- WWP2 (WW domain containing E3 ubiquitin protein ligase 2)
- DRC8 (dynein regulatory complex subunit 8)
- CRYZL1 (crystallin zeta like 1)
- ORAI1 (ORAI calcium release-activated calcium modulator 1)
- PORCN (porcupine O-acyltransferase)
- CENPK (centromere protein K)
